Organism: Homo sapiens
Source: Harmonizome dataset Carcinogenome Chemical Perturbation Carcinogenicity Signatures
Set type: small molecule perturbation
Association: gene-small molecule perturbation associations by differential expression of gene following small molecule perturbation
Measurement: gene expression by L1000 assay

Increased expression (12):
CHN1, P4HTM, RRS1, CXCR4, CARMIL1, HOXA10, ADAT1, POLG2, CEBPZ, COPS7A, GPER1, SATB1

Decreased expression (17):
- ZNF586 (zinc finger protein 586)
- IARS2 (isoleucyl-tRNA synthetase 2, mitochondrial)
- CCNB2 (cyclin B2)
- TSPAN4 (tetraspanin 4)
- CNDP2 (carnosine dipeptidase 2)
- NRIP1 (nuclear receptor interacting protein 1)
- MRPS2 (mitochondrial ribosomal protein S2)
- PCNA (proliferating cell nuclear antigen)
- HERPUD1 (homocysteine inducible ER protein with ubiquitin like domain 1)
- HMG20B (high mobility group 20B)
- RPS4Y1 (ribosomal protein S4 Y-linked 1)
- ATP6V1D (ATPase H+ transporting V1 subunit D)
- MAP4K4 (mitogen-activated protein kinase kinase kinase kinase 4)
- DHRS7 (dehydrogenase/reductase 7)
- HLA-DMA (major histocompatibility complex, class II, DM alpha)
- PECR (peroxisomal trans-2-enoyl-CoA reductase)
- TUBB6 (tubulin beta 6 class V)

Set: CRCGN013_HEPG2_24H:D15
dimethyl terephthalate 10.1 um perturbation at 24 h in HEPG2 (Carcinogenome)
